Organism: Homo sapiens
Source: Harmonizome dataset Tahoe Therapeutics Tahoe 100M Perturbation Atlas
Set type: drug perturbation
Association: gene-drug perturbation associations by differential expression of gene following drug perturbation
Measurement: gene expression by RNA-seq

Increased expression (100):
- AKAP12 (A-kinase anchoring protein 12)
- ABTB2 (ankyrin repeat and BTB domain containing 2)
- GAPDH (glyceraldehyde-3-phosphate dehydrogenase)
- LOX (lysyl oxidase)
- HSP90B1 (heat shock protein 90 beta family member 1)
- SOD2 (superoxide dismutase 2)
- PLOD2 (procollagen-lysine,2-oxoglutarate 5-dioxygenase 2)
- VIM (vimentin)
- ERO1A (endoplasmic reticulum oxidoreductase 1 alpha)
- LOXL2 (lysyl oxidase like 2)
- EEF2 (eukaryotic translation elongation factor 2)
- APLP2 (amyloid beta precursor like protein 2)
- FAM107B (family with sequence similarity 107 member B)
- HSPA5 (heat shock protein family A (Hsp70) member 5)
- ENO1 (enolase 1)
- ZSWIM6 (zinc finger SWIM-type containing 6)
- PPP1R15A (protein phosphatase 1 regulatory subunit 15A)
- EEF1A1 (eukaryotic translation elongation factor 1 alpha 1)
- MYC (MYC proto-oncogene, bHLH transcription factor)
- CD44 (CD44 molecule (IN blood group))
- P4HA1 (prolyl 4-hydroxylase subunit alpha 1)
- SMAD3 (SMAD family member 3)
- CANX (calnexin)
- ALCAM (activated leukocyte cell adhesion molecule)
- ABL2 (ABL proto-oncogene 2, non-receptor tyrosine kinase)
- CA12 (carbonic anhydrase 12)
- PABPC1 (poly(A) binding protein cytoplasmic 1)
- ITGA2 (integrin subunit alpha 2)
- PCBP2 (poly(rC) binding protein 2)
- STC1 (stanniocalcin 1)
- HNRNPA1 (heterogeneous nuclear ribonucleoprotein A1)
- AHNAK (AHNAK nucleoprotein)
- GFPT2 (glutamine--fructose-6-phosphate transaminase 2)
- ASPH (aspartate beta-hydroxylase)
- HIVEP2 (HIVEP zinc finger 2)
- PYGL (glycogen phosphorylase L)
- INTS6 (integrator complex subunit 6)
- NFATC2 (nuclear factor of activated T cells 2)
- NDRG1 (N-myc downstream regulated 1)
- ITPR1 (inositol 1,4,5-trisphosphate receptor type 1)
- EMP1 (epithelial membrane protein 1)
- CAMK1D (calcium/calmodulin dependent protein kinase ID)
- ANKRD28 (ankyrin repeat domain 28)
- ANXA2 (annexin A2)
- SEPTIN9 (septin 9)
- LAMC1 (laminin subunit gamma 1)
- HSP90AB1 (heat shock protein 90 alpha family class B member 1)
- SLC6A6 (solute carrier family 6 member 6)
- SIPA1L1 (signal induced proliferation associated 1 like 1)
- ECE1 (endothelin converting enzyme 1)
- ANGPTL4 (angiopoietin like 4)
- NAV2 (neuron navigator 2)
- FLNB (filamin B)
- FOS (Fos proto-oncogene, AP-1 transcription factor subunit)
- FOSB (FosB proto-oncogene, AP-1 transcription factor subunit)
- ANO6 (anoctamin 6)
- OS9 (OS9 endoplasmic reticulum lectin)
- ADM (adrenomedullin)
- ATP1B1 (ATPase Na+/K+ transporting subunit beta 1)
- ERRFI1 (ERBB receptor feedback inhibitor 1)
- MYH9 (myosin heavy chain 9)
- LRRFIP1 (LRR binding FLII interacting protein 1)
- ANXA1 (annexin A1)
- LHFPL2 (LHFPL tetraspan subfamily member 2)
- CALU (calumenin)
- PDGFA (platelet derived growth factor subunit A)
- HNRNPA2B1 (heterogeneous nuclear ribonucleoprotein A2/B1)
- BIRC3 (baculoviral IAP repeat containing 3)
- HSPA8 (heat shock protein family A (Hsp70) member 8)
- EZR (ezrin)
- FN1 (fibronectin 1)
- LDHA (lactate dehydrogenase A)
- GYS1 (glycogen synthase 1)
- TPT1 (tumor protein, translationally-controlled 1)
- CEP250 (centrosomal protein 250)
- TGFB1 (transforming growth factor beta 1)
- SLIT2 (slit guidance ligand 2)
- PITPNC1 (phosphatidylinositol transfer protein cytoplasmic 1)
- GLS2 (glutaminase 2)
- NR3C1 (nuclear receptor subfamily 3 group C member 1)
- SPTAN1 (spectrin alpha, non-erythrocytic 1)
- CRIM1 (cysteine rich transmembrane BMP regulator 1)
- MACF1 (microtubule actin crosslinking factor 1)
- MYO10 (myosin X)
- SFTPA2 (surfactant protein A2)
- KCNMA1 (potassium calcium-activated channel subfamily M alpha 1)
- ARRDC3 (arrestin domain containing 3)
- MCL1 (MCL1 apoptosis regulator, BCL2 family member)
- SCD (stearoyl-CoA desaturase)
- SQSTM1 (sequestosome 1)
- RCOR1 (REST corepressor 1)
- BNIP3L (BCL2 interacting protein 3 like)
- DNAJA1 (DnaJ heat shock protein family (Hsp40) member A1)
- FBN1 (fibrillin 1)
- MAML3 (mastermind like transcriptional coactivator 3)
- SPTBN1 (spectrin beta, non-erythrocytic 1)
- NAP1L1 (nucleosome assembly protein 1 like 1)
- BACE2 (beta-secretase 2)
- SPSB1 (splA/ryanodine receptor domain and SOCS box containing 1)
- BHLHE40 (basic helix-loop-helix family member e40)

Decreased expression (100):
- TMSB10 (thymosin beta 10)
- PTPN12 (protein tyrosine phosphatase non-receptor type 12)
- DPYD (dihydropyrimidine dehydrogenase)
- CXCL8 (C-X-C motif chemokine ligand 8)
- CD55 (CD55 molecule (Cromer blood group))
- NAMPT (nicotinamide phosphoribosyltransferase)
- OSMR (oncostatin M receptor)
- NRG1 (neuregulin 1)
- GLCCI1 (glucocorticoid induced 1)
- CDH13 (cadherin 13)
- USP34 (ubiquitin specific peptidase 34)
- ABCA1 (ATP binding cassette subfamily A member 1)
- NRP1 (neuropilin 1)
- GPC6 (glypican 6)
- RICTOR (RPTOR independent companion of MTOR complex 2)
- RBMS3 (RNA binding motif single stranded interacting protein 3)
- VRK2 (VRK serine/threonine kinase 2)
- MECOM (MDS1 and EVI1 complex locus)
- MTSS1 (MTSS I-BAR domain containing 1)
- SRGAP1 (SLIT-ROBO Rho GTPase activating protein 1)
- ZMYND8 (zinc finger MYND-type containing 8)
- TFPI (tissue factor pathway inhibitor)
- FNDC3B (fibronectin type III domain containing 3B)
- RBM39 (RNA binding motif protein 39)
- CSGALNACT1 (chondroitin sulfate N-acetylgalactosaminyltransferase 1)
- MRPS6 (mitochondrial ribosomal protein S6)
- ETV6 (ETS variant transcription factor 6)
- STRN3 (striatin 3)
- IFI44L (interferon induced protein 44 like)
- HIF1A (hypoxia inducible factor 1 subunit alpha)
- PNPT1 (polyribonucleotide nucleotidyltransferase 1)
- SEMA3A (semaphorin 3A)
- HMGA1 (high mobility group AT-hook 1)
- PAPPA (pappalysin 1)
- FUT8 (fucosyltransferase 8)
- MX2 (MX dynamin like GTPase 2)
- SOS2 (SOS Ras/Rho guanine nucleotide exchange factor 2)
- POTEF (POTE ankyrin domain family member F)
- NPC1 (NPC intracellular cholesterol transporter 1)
- STAT1 (signal transducer and activator of transcription 1)
- RBPJ (recombination signal binding protein for immunoglobulin kappa J region)
- DDX60L (DExD/H-box 60 like)
- DNER (delta/notch like EGF repeat containing)
- DNAJC1 (DnaJ heat shock protein family (Hsp40) member C1)
- FRMD4A (FERM domain containing 4A)
- PRRC2C (proline rich coiled-coil 2C)
- MT2A (metallothionein 2A)
- TIMP1 (TIMP metallopeptidase inhibitor 1)
- PCNX1 (pecanex 1)
- PRRX1 (paired related homeobox 1)
- GOLGA4 (golgin A4)
- MSRB3 (methionine sulfoxide reductase B3)
- TRPS1 (transcriptional repressor GATA binding 1)
- MAP3K5 (mitogen-activated protein kinase kinase kinase 5)
- PSD3 (pleckstrin and Sec7 domain containing 3)
- IFI16 (interferon gamma inducible protein 16)
- AKAP13 (A-kinase anchoring protein 13)
- ARHGAP5 (Rho GTPase activating protein 5)
- NAV3 (neuron navigator 3)
- SUPT3H (SPT3 homolog, SAGA and STAGA complex component)
- ABCA6 (ATP binding cassette subfamily A member 6)
- SPRED2 (sprouty related EVH1 domain containing 2)
- ADAMTS6 (ADAM metallopeptidase with thrombospondin type 1 motif 6)
- OXR1 (oxidation resistance 1)
- ZFP36L1 (ZFP36 like 1 zinc finger CCCH-type)
- RNF149 (ring finger protein 149)
- ADAMTS12 (ADAM metallopeptidase with thrombospondin type 1 motif 12)
- SP100 (SP100 nuclear body protein)
- IBTK (inhibitor of Bruton tyrosine kinase)
- RALA (RAS like proto-oncogene A)
- PID1 (phosphotyrosine interaction domain containing 1)
- RBMS1 (RNA binding motif single stranded interacting protein 1)
- ZEB2 (zinc finger E-box binding homeobox 2)
- HMGA2 (high mobility group AT-hook 2)
- TMEM165 (transmembrane protein 165)
- CDK17 (cyclin dependent kinase 17)
- SDK1 (sidekick cell adhesion molecule 1)
- CCDC91 (coiled-coil domain containing 91)
- TCF12 (transcription factor 12)
- RUNX2 (RUNX family transcription factor 2)
- RASSF8 (Ras association domain family member 8)
- PTGIS (prostaglandin I2 synthase)
- EIF5B (eukaryotic translation initiation factor 5B)
- PFN1 (profilin 1)
- PHF14 (PHD finger protein 14)
- ZC3H12C (zinc finger CCCH-type containing 12C)
- STXBP5 (syntaxin binding protein 5)
- ZNF804A (zinc finger protein 804A)
- MBD5 (methyl-CpG binding domain protein 5)
- DLG1 (discs large MAGUK scaffold protein 1)
- RPS19 (ribosomal protein S19)
- IFI44 (interferon induced protein 44)
- MARCKS (myristoylated alanine rich protein kinase C substrate)
- BNC2 (basonuclin zinc finger protein 2)
- SGIP1 (SH3GL interacting endocytic adaptor 1)
- ROCK1 (Rho associated coiled-coil containing protein kinase 1)
- SS18 (SS18 subunit of BAF chromatin remodeling complex)
- SREBF2 (sterol regulatory element binding transcription factor 2)
- VMP1 (vacuole membrane protein 1)
- ZFAND3 (zinc finger AN1-type containing 3)

Set: ML264_NCI-H1792
ML264 perturbation in NCI-H1792 cell line (Tahoe Therapeutics)
